# GSE241031 0 V 4 ABEMACICLIB HUMAN

Organism: Homo sapiens
Source: Enrichr library RummaGEO DrugPerturbations 2025
Set type: genes differentially expressed after treatment with a drug or compound
Resource: https://rummageo.com/

Up-regulated or higher (101):
CCND1, CENPT, PLXNB3, ZDHHC9, PXDN, SERPINI1, SAMD9L, LIME1, CYB5R1, MACF1, GDPD2, SFXN3, TMEM150A, TEP1, SERPINE1, MNT, CCIN, MAGEA8, FOXH1, LTB4R, MPP3, SLC2A5, ENO3, NAGS, MAN2A2,
FBXW10B, CXCL9, TCAF2, PARM1, SNTB1, TLN1, PGM1, MFAP5, GPR146, PLEKHA6, MAPRE2, KLRD1, ZNF696, ARHGEF37, PPP1R3B, AGTR1, NADSYN1, CNGA3, ZSWIM3, SLAMF8, CDC42BPB, AHNAK, GNG13, TLCD3A, SH3PXD2A,
ALKBH6, TGFBR2, DYNC1H1, ALPL, LTO1, CCDC93, APLN, TRIM3, ZNF707, PEA15, UNC119, DNAJC5, PTPN20, FHIP2B, UNC13B, SYT7, SLC9A7, LDB2, ABI3BP, ADAMTSL4, STBD1, TLL2, ACADVL, FBXL6, GARIN1A,
ADPRS, PLAGL1, ETV7, MFSD12, PADI1, COG1, AK4, NOL3, TAL2, CAPN3, ALK, KRT15, DDX41, RARA, LZTR1, QSOX1, ARHGAP22, ARHGEF5, SYNE1, CRYAB, SEL1L2, SH3BP5L, ZNF324, USF1, TNS1,
ERBB3

Down-regulated or lower (160):
EZH2 MPHOSPH8 PMAIP1 SSX3 RUMY1 CEP97 LBR HDIP1 PPP1R15B ZFP36L1 GAREM1 ARL4A KLHL32 TJP2 MMUT CDC42EP4 SLC4A8 NUDT21 IGFL3 LIPG GPR85 KLF9 GRIK1 HTATIP2 CABLES1
ETAA1 SP3 CTCF SUZ12 RBM12 ZNF22 RBM15 PPM1B SACS GPR19 AEBP2 PEG10 PAXIP1 SOCS6 NR4A2 GUSB SMC5 FBXL5 BCL2L11 CEACAM8 ZFAND4 CFAP210 LMTK3 SLC27A2 KCNG3
ACADM GPSM2 CDADC1 MITF CEP76 ARL5B CELSR2 SUDS3 RBBP4 PTTG1 TAF7 PSMD5 IRF2BP2 GSR RAD17 FOXQ1 HOXA1 TMPO ARL6IP1 RAD21 ELAVL2 HSF2 METTL4 RSBN1L G2E3
PCCA SPA17 QSER1 DARS2 UQCRB PPP4R3A FREM2 SKA2 NARS2 FAM76B DBF4 RPS6KA5 PDS5B GLCCI1 CCP110 ATL2 SLC25A40 PTGER4 RANBP9 SUMO2 HNRNPD KIF2A NSD3 ANKHD1 TBC1D31
ARL6IP6 N4BP2L2 SRSF6 CTSV UBALD2 NFIL3 VASH2 TRIM24 KDM6A LCORL CDKN1C OTUD1 MYLIP LOC102724023 ERI2 PCBP2 OSER1 CEP57 PPM1D CEP70 RGCC NCBP3 DMBX1 TBC1D15 DHTKD1
SOWAHC SUMO1 NDE1 TEX14 CHMP1B ARHGAP19 PTBP3 ANP32E C6orf62 TMEM270 FZD9 UIMC1 LRRIQ3 ACYP1 OSR2 OTULIN ZFAND5 CCDC117 RUMY4 SRSF5 TIPE1 FOXD2 LRRC1 ECT2 PPIG
BORA ATP1A4 KDM1A H4C15 ADRB2 RBM15B TRDMT1 H3-3B GAS2L3 TMSB15B

Study: GSE241031
